BRD-K88378636_withaferin-a_HEPG2_24_h_0.04_um
Homo sapiens, Harmonizome dataset LINCS L1000 CMAP Signatures of Differentially Expressed Genes for Small Molecules

Set type: small molecule perturbation
Association: gene-small molecule associations by differential expression of gene following small molecule perturbation
Measurement: gene expression by L1000 assay

Increased expression (67):
HLA-DQA1, S100A8, MAN1C1, TSPYL5, CFB, CAT, SLC2A10, HSPA2, ELP1, SESN1, LGALS3BP, GLUL, CYTH1, MAGEA3, FABP4, PIK3R1, LIMCH1, TXNIP, SCD, IGL, GFOD1, MYO10, MAOA, ADH1B, HSDL2,
EPHX1, FEZ1, 1060P11.3, PADI2, ACSL1, AKR1C2, KYNU, HMGCS1, ALAD, IL17RB, COLEC12, HMOX1, CX3CR1, BID, TF, ABCA8, PDLIM1, BLNK, EGFR, AKR1C1, TMT1A, ABAT, GSTA4, ACAA1, KMO,
MTSS1, NFKBIA, SATB1, FMO5, C2CD2, IKZF1, HMGCS2, FOXO4, NUPR1, CLU, CSTA, ST6GALNAC2, FADS2, FADS1, LTF, SERPINF1, ABHD4

Decreased expression (69):
PNP SLCO4A1 HES1 ALDOA MYC DUSP6 INPP1 SPRY1 ITGA6 SFRP4 EPHA2 WT1 CXCL1 SPTBN1 CBFB CEMIP2 MGAM F3 SLC7A1 FAT1 CEACAM1 ANXA3 CHIC2 SLC2A3 GLRX
UCHL3 KRT18 TFRC MAFF PHLDA2 MAP2K3 F2RL1 ICAM1 CXCL11 ODC1 SERPINB1 THBS1 IER3 NOLC1 ACTN1 AKAP12 TIMM9 GEM MALL SPON1 FOSL1 GYG1 HAPLN1 TNFRSF12A LUM
COL3A1 ITGB5 SLC25A32 XBP1 ELK3 RRM2 TM4SF1 PNO1 SERPINE1 LAMP5 RBPMS KRT8 ERG SLC16A3 CD24 CD58 PPAT PHLDA1 HBEGF
